Organism: Homo sapiens
Source: Harmonizome dataset CM4AI KOLF21J CRISPRi Gene Perturbation Atlas
Set type: gene perturbation
Association: gene-gene perturbation associations by differential expression of gene A following perturbation of gene B
Measurement: gene expression by RNA-seq

Increased expression (284):
CLEC4G, XPNPEP2, TACSTD2, CDHR4, F5, LGR6, SST, SYCE3, PRRX1, AMER2, PARP10, GLRA3, XKRX, F2RL2, POTEI, MSX2, CCDC81, DND1, DUOXA1, GDF6, TTC29, POF1B, SLC10A6, RTBDN, CSMD3,
ANXA1, TRIM15, TUBB8, PGAM4, SCGB3A1, SLC46A2, ASB18, PAX6, ZEB2, SERPINE1, TGFB3, MTTP, ASPA, GDNF, KCNJ1, LYNX1, TRIM72, SFTPB, SPACA3, MAS1, TNFSF4, NWD1, EMCN, ACRBP, PCDHGA11,
BTBD16, FAM81B, CYP4B1, GSTT2, CYP26A1, C2orf80, OR2AJ1, KIAA2012, SMIM5, TTLL8, SOWAHB, LRTM3, TREML1, OXT, MMP20, TWIST1, EPCIP, AVPR1B, FIMP1, C9orf43, ASB2, SPATA22, MROH5, LTA, BEST1,
NPIPB8, DRC5, SAPCD1, PHF24, H3-5, SPEGNB, CFAP97D2, CTXND1, H4C14, TMEM225B, GARIN6, CATSPERZ, FLACC1, ANKRD40CL, TBXT, PGLYRP2, ATP2B3, GJD2, FAM90A26, IL4I1, LRRD1, PARP3, SLC6A7, CDH5, WDR87,
MS4A4E, GPR52, RXFP1, GPR75, PIGZ, NTRK2, PDE1B, IL6, HAPLN2, CXCL16, CD79A, POLR2J2, TEX101, PRB1, FAM3B, SYCP2, SDR9C7, FAM209B, MRLN, CLIC5, ALPK1, CTF1, ZNF366, FOXP2, SLC25A52,
ATP10B, SLC47A2, ANKRD62, PGR, ANKRD37, ACKR3, NUTM2B, MOBP, GNG8, LGALS12, LCT, DQX1, KCTD21, C2CD4D, TRIM55, TMEM139, NUPR1, TAF7L, CPA5, AGXT2, LAIR1, CALHM3, DNTT, WFDC6, COL6A5,
ARR3, LRRC19, SLCO2B1, GRK1, PXT1, GPRC6A, ITPKA, GALNTL5, TAS2R46, TRPM5, PPY, CCDC175, CACNA2D4, MS4A12, LANCL3, LRRC31, HLA-G, STRC, HEPN1, LIF, SKOR1, ZC3H11B, LRRC74A, GPR150, PATE1,
SNTN, HOXB2, FAIM2, EFCAB12, OR56B1, C1orf74, PCDHB4, CLDN3, EEF1A1, RPS8, CARMIL2, NOD2, NPIPA5, TAMALIN, SOCS4, SV2B, XPO7, PIH1D1, CLU, FERMT3, MMP24OS, MST1, C16orf96, SARS1, ZSCAN20,
PROX1, SPP1, C1QTNF7, RPL10, AKNA, TCF7, DDIT3, ATL2, UPP1, MAT2B, RNPEP, KIAA0825, CASP3, WBP2, MAP3K12, ADRM1, FBXO16, SEMA6D, GDF15, CPNE5, DPY19L1, ZNF175, HMOX1, RPS9, TMEM64,
POMGNT2, OPN1SW, MAB21L4, RPS27L, ERI3, RPS19, FTL, ZNF584, ASCC3, PIP4P2, FAM81A, FIRRM, HLA-DPB1, WIPI2, HERC5, SENP7, SIRT7, DNAJC24, NMNAT2, LUC7L, REV3L, LEFTY1, NFE2L1, C18orf54, P4HTM,
SNTB2, GPR141, NSUN6, ATF5, PTDSS2, MSRB1, CCDC50, S100A10, TFAP2C, ATAD3C, DESI2, TMX2, DBNDD2, WDR6, BBS9, UBE3D, PCNP, RPS28, AKAP8L, NUDT22, HDX, TRIM59, DTNA, IDO1, NBPF1,
RAB2A, RAB4A, FTH1, RPS3, CDH8, PTRHD1, NQO2, EIF1, CDC42

Decreased expression (144):
- CCKBR (cholecystokinin B receptor)
- KREMEN2 (kringle containing transmembrane protein 2)
- FLNC (filamin C)
- KIAA0319 (KIAA0319)
- H4C13 (H4 clustered histone 13)
- GDPGP1 (GDP-D-glucose phosphorylase 1)
- NPR1 (natriuretic peptide receptor 1)
- L1CAM (L1 cell adhesion molecule)
- BPNT1 (3'(2'), 5'-bisphosphate nucleotidase 1)
- GABRE (gamma-aminobutyric acid type A receptor subunit epsilon)
- FAM229A (family with sequence similarity 229 member A)
- GPR37L1 (G protein-coupled receptor 37 like 1)
- C1orf116 (chromosome 1 open reading frame 116)
- VSTM2L (V-set and transmembrane domain containing 2 like)
- SMIM47 (small integral membrane protein 47)
- GNRHR (gonadotropin releasing hormone receptor)
- BRICD5 (BRICHOS domain containing 5)
- CLCN1 (chloride voltage-gated channel 1)
- SHBG (sex hormone binding globulin)
- GREM2 (gremlin 2, DAN family BMP antagonist)
- C17orf100 (chromosome 17 open reading frame 100)
- OR2H2 (olfactory receptor family 2 subfamily H member 2)
- ASCL1 (achaete-scute family bHLH transcription factor 1)
- CD200R1L (CD200 receptor 1 like)
- RAB9B (RAB9B, member RAS oncogene family)
- SYT15B (synaptotagmin 15B)
- DNAI7 (dynein axonemal intermediate chain 7)
- STYXL2 (serine/threonine/tyrosine interacting like 2)
- NHLH2 (nescient helix-loop-helix 2)
- C2orf72 (chromosome 2 open reading frame 72)
- MUSTN1 (musculoskeletal, embryonic nuclear protein 1)
- APOBEC3G (apolipoprotein B mRNA editing enzyme catalytic subunit 3G)
- TFF3 (trefoil factor 3)
- CDKL2 (cyclin dependent kinase like 2)
- CYP3A7 (cytochrome P450 family 3 subfamily A member 7)
- AMBP (alpha-1-microglobulin/bikunin precursor)
- TSGA10IP (testis specific 10 interacting protein)
- TAS2R30 (taste 2 receptor member 30)
- NECAB2 (N-terminal EF-hand calcium binding protein 2)
- CD8B (CD8 subunit beta)
- EXD1 (exonuclease 3'-5' domain containing 1)
- AMIGO1 (adhesion molecule with Ig like domain 1)
- CEBPA (CCAAT enhancer binding protein alpha)
- ANKRD61 (ankyrin repeat domain 61)
- RAB27B (RAB27B, member RAS oncogene family)
- GRIN3B (glutamate ionotropic receptor NMDA type subunit 3B)
- SERPIND1 (serpin family D member 1)
- XPNPEP1 (X-prolyl aminopeptidase 1)
- CYP4V2 (cytochrome P450 family 4 subfamily V member 2)
- NPIPB2 (nuclear pore complex interacting protein family member B2)
- PFN1 (profilin 1)
- NAA50 (N-alpha-acetyltransferase 50, NatE catalytic subunit)
- SNRPF (small nuclear ribonucleoprotein polypeptide F)
- ZNF888 (zinc finger protein 888)
- IQCH (IQ motif containing H)
- SLC9B2 (solute carrier family 9 member B2)
- SPINK8 (serine peptidase inhibitor Kazal type 8 (putative))
- ZCCHC3 (zinc finger CCHC-type containing 3)
- RNGTT (RNA guanylyltransferase and 5'-phosphatase)
- DCHS1 (dachsous cadherin-related 1)
- COL6A6 (collagen type VI alpha 6 chain)
- ZNF540 (zinc finger protein 540)
- RHPN1 (rhophilin Rho GTPase binding protein 1)
- STK33 (serine/threonine kinase 33)
- GAN (gigaxonin)
- YWHAQ (tyrosine 3-monooxygenase/tryptophan 5-monooxygenase activation protein theta)
- GTF2A1 (general transcription factor IIA subunit 1)
- ACVR1B (activin A receptor type 1B)
- GPSM3 (G protein signaling modulator 3)
- TMEM200B (transmembrane protein 200B)
- TMEM14B (transmembrane protein 14B)
- GOLGA3 (golgin A3)
- RMDN1 (regulator of microtubule dynamics 1)
- SDF4 (stromal cell derived factor 4)
- ABL1 (ABL proto-oncogene 1, non-receptor tyrosine kinase)
- MRPL20 (mitochondrial ribosomal protein L20)
- CNBP (CCHC-type zinc finger nucleic acid binding protein)
- SYT13 (synaptotagmin 13)
- HIVEP3 (HIVEP zinc finger 3)
- GTSE1 (G2 and S-phase expressed 1)
- VRK1 (VRK serine/threonine kinase 1)
- PTPRJ (protein tyrosine phosphatase receptor type J)
- CSTF2 (cleavage stimulation factor subunit 2)
- ENG (endoglin)
- VSNL1 (visinin like 1)
- THAP7 (THAP domain containing 7)
- USP33 (ubiquitin specific peptidase 33)
- JPT2 (Jupiter microtubule associated homolog 2)
- TP53I11 (tumor protein p53 inducible protein 11)
- SPDYE17 (speedy/RINGO cell cycle regulator family member E17)
- PYY (peptide YY)
- CRTC2 (CREB regulated transcription coactivator 2)
- COL5A3 (collagen type V alpha 3 chain)
- CEP135 (centrosomal protein 135)
- HTR1E (5-hydroxytryptamine receptor 1E)
- ARMC6 (armadillo repeat containing 6)
- RDH10 (retinol dehydrogenase 10)
- ESRRB (estrogen related receptor beta)
- NR4A2 (nuclear receptor subfamily 4 group A member 2)
- CHD8 (chromodomain helicase DNA binding protein 8)
- SCML2 (Scm polycomb group protein like 2)
- CRPPA (CDP-L-ribitol pyrophosphorylase A)
- FGFR4 (fibroblast growth factor receptor 4)
- TUBA8 (tubulin alpha 8)
- MAP4K4 (mitogen-activated protein kinase kinase kinase kinase 4)
- KLK1 (kallikrein 1)
- EME1 (essential meiotic structure-specific endonuclease 1)
- DLD (dihydrolipoamide dehydrogenase)
- ILF3 (interleukin enhancer binding factor 3)
- COMMD1 (copper metabolism domain containing 1)
- PRRT3 (proline rich transmembrane protein 3)
- GATAD2A (GATA zinc finger domain containing 2A)
- CRACR2A (calcium release activated channel regulator 2A)
- MICOS10 (mitochondrial contact site and cristae organizing system subunit 10)
- COL24A1 (collagen type XXIV alpha 1 chain)
- ZNF439 (zinc finger protein 439)
- HSPBP1 (HSPA (Hsp70) binding protein 1)
- PHF2 (PHD finger protein 2)
- THAP11 (THAP domain containing 11)
- BRSK2 (BR serine/threonine kinase 2)
- CELSR3 (cadherin EGF LAG seven-pass G-type receptor 3)
- MAP7D3 (MAP7 domain containing 3)
- LRRC34 (leucine rich repeat containing 34)
- SRRD (SRR1 domain containing)
- APEH (acylaminoacyl-peptide hydrolase)
- IKBIP (IKBKB interacting protein)
- NOB1 (NIN1 (RPN12) binding protein 1 homolog)
- HMGB1 (high mobility group box 1)
- GPD1L (glycerol-3-phosphate dehydrogenase 1 like)
- SRGAP2B (SLIT-ROBO Rho GTPase activating protein 2B)
- SLIT2 (slit guidance ligand 2)
- C16orf89 (chromosome 16 open reading frame 89)
- SYT1 (synaptotagmin 1)
- FAM53C (family with sequence similarity 53 member C)
- SUB1 (SUB1 regulator of transcription)
- ZDHHC8 (zDHHC palmitoyltransferase 8)
- PPP2R5A (protein phosphatase 2 regulatory subunit B'alpha)
- MINPP1 (multiple inositol-polyphosphate phosphatase 1)
- ADAM22 (ADAM metallopeptidase domain 22)
- INA (internexin neuronal intermediate filament protein alpha)
- RP9 (RP9 pre-mRNA splicing factor)
- CC2D1B (coiled-coil and C2 domain containing 1B)
- ZNF124 (zinc finger protein 124)
- PRELID2 (PRELI domain containing 2)

Gene set: APAF1
apoptotic peptidase activating factor 1. This gene encodes a cytoplasmic protein that initiates apoptosis. This protein contains several copies of the WD-40 domain, a caspase recruitment domain (CARD), and an ATPase domain (NB-ARC). Upon binding cytochrome c and dATP, this protein forms an oligomeric apoptosome. The apoptosome binds and cleaves caspase 9 preproprotein, releasing its mature, activated form. Activated caspase 9 stimulates the subsequent caspase cascade that commits the cell to apoptosis. Alternative splicing results in several transcript variants encoding different isoforms. [provided by RefSeq, Jul 2008] (NCBI Entrez Gene Database, 317)
